Organism: Mus musculus
Source: Enrichr library RNAseq Automatic GEO Signatures Mouse
Set type: genes differentially expressed between conditions of a GEO RNA-seq study

Up-regulated or higher (250):
6430548M08Rik, Abcd4, Abcg4, Adamts18, Adcy3, Adora3, Agap2, Ahdc1, Ajm1, Amotl1, Amt, Aox1, Apobec3, Arap2, Arhgap27, Arhgap4, Arhgef25, Armc5, Astn1, Atp7b, Atp9b, Bahd1, Baiap3, Bard1, Bmal2,
Btg3, Cacna2d2, Caps2, Cbx4, Cbx8, Ccdc62, Ccdc86, Cd276, Cd48, Cd84, Cdan1, Cdc7, Cep85, Cfap43, Cfb, Cfp, Chn2, Ciita, Ciz1, Clk3, Clmn, Cluh, Cmah, Cntn3, Cp,
Cpt1c, Csnk2a1-ps3, Dact1, Ddias, Dgka, Dhx16, Dmpk, Dnah11, Dnm2, Dnmt3b, Dock4, Dock6, Drc2, E4f1, Efr3b, Epb41l4a, Extl1, Fam184b, Fam72a, Fgfr1, Fnbp1, Foxn1, Frmd6, Gad1, Gadd45a,
Gins3, Gm10382, Gm10392, Gm15681, Gm17132, Gm21811, Gm28042, Gm42715, Gm44790, Gm4735, Gm7061, Gm8181, Gm8399, Gmip, Gpr162, Gpr179, Grid2ip, Grik5, Gtf2ird1, Gys1, H2-Q7, Has3, Hdac7, Hmgb2, Hsd3b2,
Hspa1l, Icosl, Igfbp5, Il20rb, Irf2bpl, Irf7, Jak1, Jak3, Jph4, Kcnq2, Kif19a, Mafa, Kremen1, Lama2, Lats2, Lax1, Ldlrap1, Lgals4, Lingo3, Lmbr1l, Ltbp1, Mamdc4, Mamld1, Mapk7, Mast3,
Mest, Mid1, Midn, Miga1, Mprip, Muc20, Mycbpap, Myo19, Nckap5, Nectin1, Nlgn2, Nr4a2, Nrcam, Nsun5, Ogdhl, Olfm2, Or51ab3, Pabpn1, Pacs1, Pafah2, Pak6, Panx1, Pard6g, Parvb, Pcdh15,
Pcdh19, Pde10a, Pde1c, Pde4b, Pdzd2, Pip5k1a, Pkn3, Plau, Plcg2, Plk3, Plppr2, Pnma8c, Polg2, Polr3e, Ppp2r2c, Prdm1, Prkab2, Prr22, Ptgs1, Ptprc, Ptprd, Ptprs, Pusl1, Pxdn, Rab36,
Rac2, Rcor2, Reep2, Rgl2, Rgs3, Rhbdf2, Rnf144b, Rnf43, Robo4, Scd1, Sdk1, Sla, Septin3, Serpine1, Sgk1, Sgsm2, Sidt2, Sik1, Sirpa, Skint8, Slc12a4, Slc22a15, Slc27a1, Slc28a2, Slc8a2,
Slfn2, Smarcd2, Smyd5, Snx18, Sorcs1, Sp100, Spata2, Spn, Spry4, Srf, Stil, Synpo, Tada2a, Tent5a, Tesc, Tgfbr3l, Tjap1, Tle2, Tmem106a, Tmem145, Tmem198b, Tmem253, Tmem254, Tnik, Tnk1,
Trabd2b, Trim11, Trim46, Tshz3, Ttc28, Tulp1, Unc5b, Usp2, Vac14, Vars1, Vasn, Vps37b, Vwa5b1, Wnt2b, Wnt5a, Xpo6, Zc3h12a, Zc3h3, Zc3h8, Zfp36l1, Zfp628, Zfpm1, Zfr2, Zmiz2, Znrf1

Down-regulated or lower (250):
Tmem42, Hba-a1, Plaat3, Slc39a10, Mcee, Phf5a, Znhit1, Pgf, S100z, H4c8, Sec61g-ps2, Gm43802, Gm9625, RP23-296K6.1, Cfap119, Rplp1, AI413582, Gm18180, Ccl28, Banf1, Sec61b, Dynlt1f, Polr2g, Rps19, Fcer1g,
Ebp, Tm4sf4, Tmem86a, STRA13, Hsbp1, Rpl39, Ndufb2, Ndufb4c, Rpl37a, Garin5a, Ppp1r2-ps2, Cox6b1, Ndufb8, Tmem160, Lamtor2, Trappc2l, Tmem208, Cgref1, Ca3, Gm14401, Bmpr1b, Mrpl22, Selenop, Gm7536, H4c3,
Gm16470, Chchd2l2, Lsm10, GM11518, Dapl1, Gm14419, Kcnk16, Zfp973, Cops9, Tsacc, Rnf5, Smim26, Tnfrsf11b, Atp5mg, Gm5617, Dctn3, Mrpl53, Nudt14, Tmem255a, Ndufa7, Ccl27a, Fam174c, Shox2, Fabp7, Trappc5,
Atp5me, Abhd5, Plekhb1, Prss23, Gm7862, Arrdc4, F13a1, Atp5mc1, Cox5b, Lysmd4, Pcbd2, Dtd2, S100a13, Gm13423, Dpm3, Mea1, Smim20, Bbln, Defb1, Immp2l, Romo1, Gm12435, Fis1, Rabac1, Uqcrh,
Pdzk1ip1, Zfp268, Emc4, Apoa2, Trmt112-ps2, Ly96, Mrpl14, Rpl41, Mrpl55, Uqcc2, Gm9531, Tmem258, Fmc1, Cst3, Grcc10, Gabarapl1, Coa4, Ndufc1, Rps11, Peg12, Ndufb4, Atp5mk, Gm5518, Gm5105, Polr2f,
Mrpl52, Pamr1, Snrnp25, Apobec2, Gm15515, Rtf2, Tmem9, Sec61g, Fxyd3, Rpl36, Ptn, Cstb, Fkbp2, Gm35106, Gm20517, Xrcc2, Mien1, Hint1, Rps27, Elof1, Sdf2l1, Hint2, Tmem205, Rps27l, Ndufs2,
Elmod1, Triap1, Mrpl58, Gucy2c, Ndufa11, Thnsl2, Tmt1a, Psmb6, Prr15, Rpl17-ps4, Gm5805, Cst6, Uqcr10, Fkbp11, Gm7335, Gm9522, Pole2, Svbp, Barx2, Mrpl33, Anapc16, Idnk, Cox14, Sass6, Gm11993,
Ddt, Gpa33, Ift70b, Mrps21, Phactr3, Slc30a8, S100a1, Lancl2, Mthfs, Rnf114, Selenom, Ndufa13, Taf9, Serpina10, Rab9b, Zfp960, Slc31a2, Dand5, Pigyl, Tyrobp, Gm16253, Tmem256, Kmt5a, Hspb8, Hspb6,
Gm44126, Vstm2a, Med11, Gapdh-ps16, Rpl39-ps1, Ccdc117, Gadd45b, Samd13, Il1r2, AC139131.1, Cadps2, Ldhb, Zfp982, Anks4b, Atp6v1f, Aqp11, Dph3, Rps23, Gpx2, Sgcd, Ndufa3, Ndufa1, Dynll1, Gm8492, Alox5ap,
Uqcrq, Necab2, Tma7, Dpcd, Gm15710, Rps12-ps3, Uqcc3, Cib3, Ecscr, Atp5pd, Dok5, Dct, Lrrc18, Ssr4, Micos13, Uqcr11, Ndufb10, Meltf, Snrpd2, Vamp8, Gm14434, Alkbh7, Uba52, Bola1, Rpl35a

Gene set: Harboring Slc30A8 R138X Loss-Of-Function GSE114207 1
Study: GSE114207
